Organism: Homo sapiens
Source: Enrichr library LINCS L1000 Chem Pert
Set type: genes differentially expressed after treatment with a drug or compound
Resource: https://clue.io/

Up-regulated or higher (58):
- APMAP (adipocyte plasma membrane associated protein)
- FBXL12 (F-box and leucine rich repeat protein 12)
- RITA1 (RBPJ interacting and tubulin associated 1)
- COL8A2 (collagen type VIII alpha 2 chain)
- TRIM13 (tripartite motif containing 13)
- CRB1 (crumbs cell polarity complex component 1)
- ZWINT (ZW10 interacting kinetochore protein)
- CDH3 (cadherin 3)
- FAM30A (family with sequence similarity 30 member A)
- SLC27A3 (solute carrier family 27 member 3)
- AMDHD2 (amidohydrolase domain containing 2)
- CD59 (CD59 molecule (CD59 blood group))
- TMEM230 (transmembrane protein 230)
- SH3BP5 (SH3 domain binding protein 5)
- AMACR (alpha-methylacyl-CoA racemase)
- ASAP2 (ArfGAP with SH3 domain, ankyrin repeat and PH domain 2)
- GRID2 (glutamate ionotropic receptor delta type subunit 2)
- TWF2 (twinfilin actin binding protein 2)
- FAM149B1 (family with sequence similarity 149 member B1)
- ADRA2A (adrenoceptor alpha 2A)
- ERLIN1 (ER lipid raft associated 1)
- ATP2B1 (ATPase plasma membrane Ca2+ transporting 1)
- ARPC2 (actin related protein 2/3 complex subunit 2)
- CPNE6 (copine 6)
- HNRNPH2 (heterogeneous nuclear ribonucleoprotein H2)
- EHMT1 (euchromatic histone lysine methyltransferase 1)
- CYP2W1 (cytochrome P450 family 2 subfamily W member 1)
- ASMTL (acetylserotonin O-methyltransferase like)
- DCAF10 (DDB1 and CUL4 associated factor 10)
- CARMIL1 (capping protein regulator and myosin 1 linker 1)
- CCR9 (C-C motif chemokine receptor 9)
- ADH5 (alcohol dehydrogenase 5 (class III), chi polypeptide)
- AICDA (activation induced cytidine deaminase)
- ASRGL1 (asparaginase and isoaspartyl peptidase 1)
- ARID5B (AT-rich interaction domain 5B)
- CCL25 (C-C motif chemokine ligand 25)
- ENPP1 (ectonucleotide pyrophosphatase/phosphodiesterase 1)
- HMBS (hydroxymethylbilane synthase)
- COPZ2 (coat protein complex I subunit zeta 2)
- CACNG4 (calcium voltage-gated channel auxiliary subunit gamma 4)
- ACTG1 (actin gamma 1)
- C2CD5 (C2 calcium dependent domain containing 5)
- SMNDC1 (survival motor neuron domain containing 1)
- PTPRO (protein tyrosine phosphatase receptor type O)
- ITGA4 (integrin subunit alpha 4)
- PTK2B (protein tyrosine kinase 2 beta)
- NCK2 (NCK adaptor protein 2)
- CDC14B (cell division cycle 14B)
- ZNF132 (zinc finger protein 132)
- CDHR1 (cadherin related family member 1)
- CDC20 (cell division cycle 20)
- GREM2 (gremlin 2, DAN family BMP antagonist)
- BHLHE40 (basic helix-loop-helix family member e40)
- CEP76 (centrosomal protein 76)
- APBB2 (amyloid beta precursor protein binding family B member 2)
- FAM120A (family with sequence similarity 120 member A)
- CCL19 (C-C motif chemokine ligand 19)
- PROS1 (protein S)

Down-regulated or lower (10):
EED, CLPTM1, APBB2, PLCB3, VIPAS39, DDB2, TFDP1, PTPN13, HBS1L, PPID

Set: CPC006 MCF7 6H-BRD-K10705233-40.0
